Organism: Homo sapiens
Source: Enrichr library Old CMAP
Set type: genes differentially expressed after treatment with a drug or compound
Resource: http://www.broadinstitute.org/cmap/

Up-regulated or higher (100):
- ZMYM5 (zinc finger MYM-type containing 5)
- EFNA1 (ephrin A1)
- ZNF335 (zinc finger protein 335)
- LOC100288387
- AMOTL2 (angiomotin like 2)
- NEAT1 (nuclear paraspeckle assembly transcript 1)
- DUSP4 (dual specificity phosphatase 4)
- PCDH9 (protocadherin 9)
- STX3 (syntaxin 3)
- ADM (adrenomedullin)
- CLK1 (CDC like kinase 1)
- KLHL24 (kelch like family member 24)
- KLF6 (KLF transcription factor 6)
- RASSF1 (Ras association domain family member 1)
- RYBP (RING1 and YY1 binding protein)
- DCP1A (decapping mRNA 1A)
- RGS16 (regulator of G protein signaling 16)
- SIK1 (salt inducible kinase 1)
- DNAJB4 (DnaJ heat shock protein family (Hsp40) member B4)
- TXNIP (thioredoxin interacting protein)
- PNRC1 (proline rich nuclear receptor coactivator 1)
- CLK4 (CDC like kinase 4)
- IL6 (interleukin 6)
- EDN1 (endothelin 1)
- MAFG (MAF bZIP transcription factor G)
- NFAT5 (nuclear factor of activated T cells 5)
- H1-6 (H1.6 linker histone, cluster member)
- KLF10 (KLF transcription factor 10)
- OR2B6 (olfactory receptor family 2 subfamily B member 6)
- ZMYM2 (zinc finger MYM-type containing 2)
- CCNT2 (cyclin T2)
- ETNK1 (ethanolamine kinase 1)
- PKN2 (protein kinase N2)
- TOB2 (transducer of ERBB2, 2)
- ZFAND6 (zinc finger AN1-type containing 6)
- CGA (glycoprotein hormones, alpha polypeptide)
- PDP1 (pyruvate dehydrogenase phosphatase catalytic subunit 1)
- EWSR1 (EWS RNA binding protein 1)
- DUSP1 (dual specificity phosphatase 1)
- DAPK3 (death associated protein kinase 3)
- EPHA2 (EPH receptor A2)
- VCL (vinculin)
- OVOL1 (ovo like transcriptional repressor 1)
- RXRB (retinoid X receptor beta)
- LINS1 (lines homolog 1)
- KLF5 (KLF transcription factor 5)
- ATF7IP (activating transcription factor 7 interacting protein)
- PPP1R15A (protein phosphatase 1 regulatory subunit 15A)
- CYP1A1 (cytochrome P450 family 1 subfamily A member 1)
- MCL1 (MCL1 apoptosis regulator, BCL2 family member)
- TPP1 (tripeptidyl peptidase 1)
- FOXJ3 (forkhead box J3)
- PPP4R3A (protein phosphatase 4 regulatory subunit 3A)
- JUN (Jun proto-oncogene, AP-1 transcription factor subunit)
- NR3C1 (nuclear receptor subfamily 3 group C member 1)
- YRDC (yrdC N6-threonylcarbamoyltransferase domain containing)
- IL11 (interleukin 11)
- IER2 (immediate early response 2)
- JUNB (JunB proto-oncogene, AP-1 transcription factor subunit)
- CCN1 (cellular communication network factor 1)
- EGR1 (early growth response 1)
- SLC19A2 (solute carrier family 19 member 2)
- EFNB2 (ephrin B2)
- SERTAD3 (SERTA domain containing 3)
- TRAF4 (TNF receptor associated factor 4)
- AVPI1 (arginine vasopressin induced 1)
- FOSL2 (FOS like 2, AP-1 transcription factor subunit)
- KDM6A (lysine demethylase 6A)
- SKIL (SKI like proto-oncogene)
- DLX2 (distal-less homeobox 2)
- RBM5 (RNA binding motif protein 5)
- SGPP1 (sphingosine-1-phosphate phosphatase 1)
- ZBTB40 (zinc finger and BTB domain containing 40)
- EGR2 (early growth response 2)
- WAC (WW domain containing adaptor with coiled-coil)
- TNFRSF10B (TNF receptor superfamily member 10b)
- NR4A3 (nuclear receptor subfamily 4 group A member 3)
- IP6K2 (inositol hexakisphosphate kinase 2)
- CCN2 (cellular communication network factor 2)
- NR4A1 (nuclear receptor subfamily 4 group A member 1)
- BCL6 (BCL6 transcription repressor)
- YTHDC1 (YTH N6-methyladenosine RNA binding protein C1)
- FOS (Fos proto-oncogene, AP-1 transcription factor subunit)
- ZNF654 (zinc finger protein 654)
- ZBTB43 (zinc finger and BTB domain containing 43)
- ZNF324 (zinc finger protein 324)
- GEM (GTP binding protein overexpressed in skeletal muscle)
- MAFF (MAF bZIP transcription factor F)
- SRSF5 (serine and arginine rich splicing factor 5)
- ZEB1 (zinc finger E-box binding homeobox 1)
- NR4A2 (nuclear receptor subfamily 4 group A member 2)
- RSRC2 (arginine and serine rich coiled-coil 2)
- KMT2A (lysine methyltransferase 2A)
- ATF3 (activating transcription factor 3)
- CLDN1 (claudin 1)
- HBP1 (HMG-box transcription factor 1)
- UBXN7 (UBX domain protein 7)
- HOXC13 (homeobox C13)
- EED (embryonic ectoderm development)
- TRA2A (transformer 2 alpha homolog)

Down-regulated or lower (100):
TMA16, RSAD1, SLF2, TRMT1L, ERMAP, ANKZF1, RAP1GAP2, ZNF239, MTA2, ARMCX1, FANCF, S100PBP, LOC202181, MKKS, TBCCD1, MLYCD, ORC3, ZXDC, CBR3, TFB1M, GEMIN6, FAM86B1, KRCC1, PPP1R3C, AMIGO2,
ITPKB, LOC730101, EEF2KMT, TRMT61B, ADAT1, LINC00339, ZNF839, DEAF1, ZSCAN9, MXD3, TRIM16, ANKEF1, TSEN2, MAP3K20, PAGR1, ANKRD46, DNAAF2, RDH14, SCO2, PPP1R3D, RRS1, RIOX1, ZNF623, ZKSCAN4, JRKL,
HPS6, ZIC1, IDH1, RUFY2, ZNF23, ZBTB24, MPPED2, TRAPPC11, XBP1, MUTYH, ARHGEF10L, PDZRN3, PRR15L, SACS, DNAJC17, GEMIN4, ZNF365, MACROH2A2, FUT8, PPOX, SLC25A28, TBC1D31, GTF2E1, EIF2B3, FADD,
STN1, RPP40, PAAF1, MKS1, ZC3H4, NDST2, AHNAK2, ZBED8, DET1, ZNF248, PCF11, CAMTA1, LOC100287590, TNFRSF21, TRIM27, ASB13, OXSM, ZNF302, PUS7L, GOLGA5, PALB2, RHOBTB1, STARD7, GPR19, WDR3

Set: lanatoside C-3852
